# Rutin (trihydrate)_HOP62

Organism: Homo sapiens
Source: Harmonizome dataset Tahoe Therapeutics Tahoe 100M Perturbation Atlas
Set type: drug perturbation
Association: gene-drug perturbation associations by differential expression of gene following drug perturbation
Measurement: gene expression by RNA-seq

Rutin (trihydrate) perturbation in HOP62 cell line (Tahoe Therapeutics)

Increased expression (100):
FN1, KCNMA1, MYH9, COL5A1, COL6A3, SIPA1L3, PLEC, COL6A1, SEPTIN9, EXT1, NAV1, AGAP1, HMGA2, NAV2, CDH13, FLNA, MYO10, ERRFI1, SERPINE1, LOXL2, TRIO, COL6A2, JARID2, SMAD3, PITPNC1,
HSPA8, TNS1, LAMB3, LAMC1, PCBP3, VCL, IGF1R, RFX8, LPP, RASA3, ACTN4, ACTN1, FLNB, MCL1, AKAP12, RAI14, ITGA3, SPTBN1, PALM2AKAP2, ANKRD11, CLMP, MSN, AHNAK, RRM2, AFF3,
GLIS3, MICAL2, MACF1, MMP14, SAMD4A, MLPH, L1CAM, DIP2C, MAML3, RASSF8, MPRIP, SDK1, HDLBP, DIAPH2, INHBA, ARHGAP22, DYNC1H1, PPP1R15A, ASPH, COL7A1, CAPRIN2, SDHA, IQGAP3, BACE2, HUWE1,
PRELID2, HIPK2, LASP1, ITPR1, FAM219A, HNRNPA2B1, EEF1A1, GRB10, NCOR2, TAS2R14, GFPT2, NFE2L1, SLC6A6, HJURP, NALF1, NIBAN2, ZMIZ1, HNRNPA1, EGFR, YEATS2, CEP250, SHB, STK10, CMIP, ATXN1

Decreased expression (100):
GAPDH, HSP90B1, MT2A, TMSB10, PABPC1, RPS6, EGR1, FTL, P4HA1, PTMA, SPARC, VIM, NUCKS1, HSP90AA1, NDRG1, TPT1, RPLP1, IER3, PDIA3, RPL35A, FAM13A, ELL2, TIMP1, ACTG1, RBPJ,
FOSB, RPS19, CALM1, ERO1A, RPLP0, RPS8, EIF1, HSPA5, HILPDA, UGCG, WSB1, S100A10, STC1, RNF24, RTN4, USP3, CD44, GOLGA4, PLAUR, RPL23, HSP90AB1, LGALS1, BTG1, MAP1B, CDCP1,
MT1X, RPL12, PHLDA1, ADM, VDAC1, B2M, LDHA, SYAP1, BCAT1, CCNI, KTN1, P4HB, GNAS, GPRC5A, FAM162A, SEC24A, PDIA6, RPL8, NAMPT, RPL32, RPLP2, PLOD2, TOP2A, ANKRD28, RPL34,
ZNF292, MORF4L2, PFN1, YBX1, HSPD1, RLF, WDR45B, RPS16, JUN, PKM, RPL11, RACK1, RICTOR, LOX, RPL9, FTH1, S100A6, NAP1L1, ASTN2, NPEPPS, LOC102724023, TXNRD1, RPS13, RBM39, S100A9
